Sonidegib_CHP-212
Homo sapiens, Harmonizome dataset Tahoe Therapeutics Tahoe 100M Perturbation Atlas

Sonidegib perturbation in CHP-212 cell line (Tahoe Therapeutics)

Set type: drug perturbation
Association: gene-drug perturbation associations by differential expression of gene following drug perturbation
Measurement: gene expression by RNA-seq

Increased expression (100):
- GAPDH (glyceraldehyde-3-phosphate dehydrogenase)
- IGF2 (insulin like growth factor 2)
- AKAP12 (A-kinase anchoring protein 12)
- MEIS2 (Meis homeobox 2)
- HSP90AB1 (heat shock protein 90 alpha family class B member 1)
- GBE1 (1,4-alpha-glucan branching enzyme 1)
- SEPTIN9 (septin 9)
- FAM13A (family with sequence similarity 13 member A)
- RPL19 (ribosomal protein L19)
- EEF2 (eukaryotic translation elongation factor 2)
- REV3L (REV3 like, DNA directed polymerase zeta catalytic subunit)
- MEF2A (myocyte enhancer factor 2A)
- RPS6 (ribosomal protein S6)
- SOS1 (SOS Ras/Rac guanine nucleotide exchange factor 1)
- RPS3 (ribosomal protein S3)
- LINGO2 (leucine rich repeat and Ig domain containing 2)
- TIMP3 (TIMP metallopeptidase inhibitor 3)
- RPS12 (ribosomal protein S12)
- RPS5 (ribosomal protein S5)
- NACA (nascent polypeptide associated complex subunit alpha)
- TLE4 (TLE family member 4, transcriptional corepressor)
- MYH9 (myosin heavy chain 9)
- RPL7A (ribosomal protein L7a)
- LIMCH1 (LIM and calponin homology domains 1)
- GNPDA1 (glucosamine-6-phosphate deaminase 1)
- NDRG1 (N-myc downstream regulated 1)
- FMN1 (formin 1)
- PKM (pyruvate kinase M1/2)
- PLOD2 (procollagen-lysine,2-oxoglutarate 5-dioxygenase 2)
- ASCC3 (activating signal cointegrator 1 complex subunit 3)
- BPTF (bromodomain PHD finger transcription factor)
- PDE3A (phosphodiesterase 3A)
- RACK1 (receptor for activated C kinase 1)
- FAM162A (family with sequence similarity 162 member A)
- SCN9A (sodium voltage-gated channel alpha subunit 9)
- RPLP0 (ribosomal protein lateral stalk subunit P0)
- MDM2 (MDM2 proto-oncogene)
- DST (dystonin)
- HILPDA (hypoxia inducible lipid droplet associated)
- PSD3 (pleckstrin and Sec7 domain containing 3)
- NCOR2 (nuclear receptor corepressor 2)
- STC1 (stanniocalcin 1)
- RPL3 (ribosomal protein L3)
- RPL38 (ribosomal protein L38)
- PCDH9 (protocadherin 9)
- RPL37A (ribosomal protein L37a)
- PTPRM (protein tyrosine phosphatase receptor type M)
- BCAT1 (branched chain amino acid transaminase 1)
- DCAF7 (DDB1 and CUL4 associated factor 7)
- KAT6B (lysine acetyltransferase 6B)
- ANGPTL4 (angiopoietin like 4)
- FERMT2 (FERM domain containing kindlin 2)
- LOC102724023 (glutamine amidotransferase class 1 domain containing 3B)
- ZMIZ1 (zinc finger MIZ-type containing 1)
- VCL (vinculin)
- PTPRD (protein tyrosine phosphatase receptor type D)
- SLC6A6 (solute carrier family 6 member 6)
- ACTG1 (actin gamma 1)
- NCAM2 (neural cell adhesion molecule 2)
- TPI1 (triosephosphate isomerase 1)
- KIAA1217 (KIAA1217)
- SCFD1 (sec1 family domain containing 1)
- CHD9 (chromodomain helicase DNA binding protein 9)
- CD46 (CD46 molecule)
- RPS25 (ribosomal protein S25)
- ESYT2 (extended synaptotagmin 2)
- NUFIP2 (nuclear FMR1 interacting protein 2)
- MBNL2 (muscleblind like splicing regulator 2)
- MMAB (metabolism of cobalamin associated B)
- FRMD4A (FERM domain containing 4A)
- FNBP1 (formin binding protein 1)
- POFUT4 (protein O-fucosyltransferase 4)
- TIPARP (TCDD inducible poly(ADP-ribose) polymerase)
- SMARCE1 (SWI/SNF related BAF chromatin remodeling complex subunit E1)
- BRD2 (bromodomain containing 2)
- ITPR2 (inositol 1,4,5-trisphosphate receptor type 2)
- UBR5 (ubiquitin protein ligase E3 component n-recognin 5)
- SPTBN1 (spectrin beta, non-erythrocytic 1)
- CSDE1 (cold shock domain containing E1)
- WNT5A (Wnt family member 5A)
- RNF150 (ring finger protein 150)
- P4HA1 (prolyl 4-hydroxylase subunit alpha 1)
- RALYL (RALY RNA binding protein like)
- RPS4Y1 (ribosomal protein S4 Y-linked 1)
- ASPH (aspartate beta-hydroxylase)
- ADGRB3 (adhesion G protein-coupled receptor B3)
- SIK3 (SIK family kinase 3)
- AGPAT5 (1-acylglycerol-3-phosphate O-acyltransferase 5)
- ZNF395 (zinc finger protein 395)
- ERRFI1 (ERBB receptor feedback inhibitor 1)
- BNIP3L (BCL2 interacting protein 3 like)
- PFN1 (profilin 1)
- CDH10 (cadherin 10)
- PCDH15 (protocadherin related 15)
- RUNX1 (RUNX family transcription factor 1)
- VEGFA (vascular endothelial growth factor A)
- TPT1 (tumor protein, translationally-controlled 1)
- DDB2 (damage specific DNA binding protein 2)
- P4HB (prolyl 4-hydroxylase subunit beta)
- WDR45B (WD repeat domain 45B)

Decreased expression (100):
NRG1, NALF1, LPIN1, NAMPT, HMGB2, CTNNB1, HNRNPC, BCAS3, TOP2A, PCBP2, AKT3, DDX1, HIF1A, HSPA5, FBXL20, EIF3A, AHNAK, MED13L, ZFAND3, ARID4B, THBS1, SEPTIN7, COL1A1, PCNX1, NPM1,
NOP58, PTMA, SMURF2, SMARCC1, TNRC6B, KPNB1, ZMYM2, VIM, ITFG1, PARD3, RPLP1, NIPBL, HIP1, IQGAP1, PCCA, CD55, KLHL13, SSBP2, MATR3, CUX1, SPAG9, PAN3, UVRAG, AOPEP, HELZ,
FBXL2, LPGAT1, UBC, ANKHD1, FOXK2, NUMB, TM9SF3, UBE2K, MKLN1, WDR26, ACACA, RBM25, ELF2, TMSB10, ZFR, KDM3A, CALU, RC3H1, MSI2, TPM4, PIK3CA, SLC25A36, RBM39, DNAH14, PELI1,
MYO9B, LRCH3, KIDINS220, RHEB, ZNF292, HERC1, HNRNPU, CELF1, SLC7A11, ZNF207, SRPK2, ABCC4, COL3A1, UBE2R2, LSAMP, ZC3H15, CDC27, STRN3, PUM2, TBL1XR1, NUP214, PAWR, MAP3K1, KDM6A, DHX9
